Genes Changed In Brain Vs Spinal Cord Derived OPCs From P7 Mice PMID30078729
Homo sapiens, Enrichr library HDSigDB Human 2021

Study: PMID:30078729
Set type: gene signatures collected for Huntington's disease research
Resource: https://www.hdinhd.org/

Genes (1372):
ITGA9, ALX4, DNAI2, VGLL3, SPATA31F1, IFNAR1, TBX18, INF2, SMTNL2, PRR18, ESR1, ARHGEF10, AFG1L, SYTL2, GSN, COCH, SLC22A8, CSF1R, POU4F1, COL8A1, LHX4, NTN5, ITGA11, CPED1, CRYM,
DACT2, GJB2, MET, RAP1GAP2, NOX4, MAG, IL17RA, SORBS3, PAPPA, MLIP, ONECUT2, GRB14, HCLS1, GDF5, SYNJ2, C4B, SLC47A2, HSPA1B, PTGS1, CFHR3, PLCE1, SFT2D3, MIR340, CUBN, XPNPEP2,
TGFBI, LCK, GRM3, SYNGR2, SEMA4D, IL13RA1, GPR158, LY6G6D, COL7A1, SCUBE2, NOD1, MARCHF4, IL12RB1, IQCJ, FKBP1B, CYP3A43, INSC, SPATA25, KIAA0930, TTYH2, CCDC187, PLAG1, ARHGAP23, EPHA6, ST3GAL1,
RCAN2, HMGCR, MRC1, SLC26A7, DEPDC1B, HOXB9, ELL2, TMEM170A, DOC2B, NRGN, SLC24A4, PADI2, GGT5, SLC66A3, KIF21A, GALNT12, HS3ST1, DPEP1, FOXF2, CLU, LMTK1, MISP3, LPAR1, SLC27A1, ZIC5,
CHST8, DOCK2, TBCEL, S1PR1, ANGPT2, BCHE, HOXA11-AS, SLFN12, CELSR1, PI16, TFEB, COXFA4L2, HOXA5, NEUROD4, DNAJB2, RHOU, LYZ, DYSF, PLEKHB1, HOXB3, CDC42EP2, TMEM141, HAPLN2, EN2, EMP3,
RHOJ, NFE2L3, TUBA1A, MC4R, DOK7, ARHGEF37, MLKL, SEPTIN4, IL5, DNAH8, TRANK1, SEMA3E, IRX3, PHYHIP, MAPK4, SLC22A6, VSTM4, GXYLT2, TEX52, MSX1, CDHR2, INSM1, SHISA4, CA14, CFAP54,
MEIS2, EGFR, MOG, CDK18, ST8SIA2, DAAM2, LDLR, CCNYL2, P2RY12, A2M, FCGRT, ACSL3, IL13RA2, HOXC8, TMEFF2, ACKR5, DLK1, PI15, CSRNP1, DDR1, PLXND1, TENM4, MAPK12, L3MBTL4, EXTL1,
ABCA1, HEYL, ARK2C, ENPEP, KCNK5, SPTBN5, HOXB7, MARCHF8, NECAB1, LAPTM5, SYT4, SLFN13, IGSF3, ASPG, CNKSR3, NKX6-1, SEC14L1, CA13, TMEM151A, COL4A2, NCBP2, EPYC, GJA1, CYP3A5, PGM5,
MAPK8IP1, TNFAIP8, CLDN14, PLAUR, NFASC, PLSCR1, CRABP2, ADAM19, RORB, CALHM5, FLVCR2, ALDH3B2, BACE1, RELT, OGN, NPAS2, PLEKHG1, ADRA1D, SLC9B2, DNAH17, PRELP, C1QB, NR2E1, CNTNAP3B, KLHL2,
ITIH2, HOXD8, SLC45A3, SP8, UBA1, ZNF217, TMC6, CAMKV, DPP4, CLSTN1, MGAT4C, KNDC1, SPACA1, C1QC, HOXA7, ITIH5, NPHS2, COL9A1, GPAT3, VAX1, SLC24A2, ARHGAP22, EYA4, STXBP6, EFNA5,
MYO1D, SECISBP2L, SMAD7, NRIP3, BST2, HBD, ZNF385B, DAB2, RTKN, KCNK6, PDYN, ABCA4, SHANK1, PAX2, CASR, MST1R, FCGR2C, EGR2, PTGFRN, MRGPRF, PARM1, KLK1, ITGB4, SGK2, C1QTNF7,
ICAM5, APOBEC3H, SLC5A11, STON2, RAMP1, C3AR1, SMCO3, P2RX6, WDR86, FIBIN, MOBP, GPC5, RAMP3, ERMN, ABCC6, ZC3HAV1, EML1, SIDT1, SH3TC2, GOLGA7B, CORIN, KIAA1671, FZD10-AS1, C1QTNF9, CNTN1,
C1QTNF1, RLBP1, LRCH4, SLC13A4, APOBEC3B, YPEL2, INPP4B, CLIC4, SLC17A7, CNP, PITPNM3, RNF180, SLC6A13, IRAK3, DLX2, CCDC85A, CFH, C2, ACOT7, PLXDC1, RYR1, CHODL, OPALIN, IGF2BP3, TNFRSF11A,
RGS5, HCAR1, EMID1, IGHM, UNC5B, ADRB2, PARVB, TAC1, NWD1, PROSER2, ARC, PTPRN2, PRDM13, ANXA3, CAPN6, LPAR4, VAV1, PLSCR4, MAP1A, TIAM2, NDNF, NCKAP1L, KCNH3, EBP, RAB44,
DNAH11, FAIM2, LITAF, SLC6A12, ALDH1A2, HAPLN1, NCBP2L, PF4V1, CRB2, TFAP2A, MICALL1, C1QTNF4, PIRT, ASB4, ZIC2, GSX2, TRIM36, SIX2, CPOX, HACD2, TUBA1B, FOXQ1, SULT1A2, ARID4A, SLITRK2,
HRC, FILIP1, SOX1, PRKCZ, IRX2, KCNK3, CDH7, IL1RAPL2, FGFR2, OTX1, SULT1A1, LY86, CLDN1, ITGB5, TUBB2A, CHST5, CEMIP2, ETNK2, ARHGAP45, MAL2, LBH, NPM3, FZD6, IRX5, DMGDH,
ANGPTL1, CTSS, BMF, KCNJ2, GRIN2B, ADGRE5, RAG1, RASGRF1, TMEM125, KCNIP4, GRIN2A, ACOT12, SPATA31F2P, NCF1, FAM107B, MYO5B, NIPA1, MAN1A1, GRP, NPTX1, VTN, CDH19, CDKN1C, NANOS1, SH2D3C,
DEPTOR, IFIT1B, S1PR5, WIF1, PCSK5, OASL2P, BFSP2, GLI3, TMEM182, NID2, HOXC9, LRRC38, RERG, STON1-GTF2A1L, HOXA1, NKAIN2, ADAMTS3, KCNE4, BUB1B-PAK6, RAB26, CNTN5, RAB7B, IPCEF1, RHPN2P1, BARX2,
BDNF, PHEX, GLRA1, TMBIM1, MARCHF1, ENO4, ASPHD1, MYL6B, LPO, PEDS1-UBE2V1, KCNH7, UGT8, CYP26B1, FAM222A, LOX, DCLK1, PREX2, PDGFB, JAKMIP3, BDKRB1, SLIT1, ACY3, ADH1C, TNNI1, STON1,
ALAS1, HEBP1, ACKR2, SYT2, ADAMTS19, DMRT3, NCS1, FOXG1, FKBP9, ABLIM1, GRHL3, SHB, CA2, ALDH1A3, CCND2, SLC39A8, DMRTB1, KY, DLGAP2, RETREG1, PANX2, BMP6, PRR5L, QPRT, FGD2,
RGS16, C1QL2, VGF, SEL1L3, PLPPR5, TFR2, STUM, AACS, TSPAN9, STAT6, FA2H, CTSH, TRNP1, SLC18A2, MAF, CEP295NL, ALX3, HOXA-AS3, FBXO32, CMTM5, PPP1R16B, GBX1, CYP27A1, DUBR, SRRM4,
NRN1, DDC, LEPR, MYO1E, DEPDC7, KCNK10, MYBPC1, KCNG1, RHOG, NEDD9, POU3F3, NFAM1, EPHA1, PTGDS, JPH1, PDE3A, GLTP, CAMK2A, MBL2, EGR3, P2RY13, ARID3B, SLC6A19, HOXC13, C4B_2,
CPZ, DDIT4L, THSD4, NHLH2, NKX2-1, HBA1, HRH3, CD82, HOXB4, FAM89A, LANCL3, HOXC6, SLC1A5, PKDREJ, HOXB2, PPARA, ACSBG1, ZNF503, CCK, TSPAN15, GADD45G, IGSF11, PEAR1, MIMS2, TVP23A,
FOXC1, SERPIND1, KLHL4, TPPP3, UBAP1L, CYB561, ST6GALNAC5, COL14A1, FAM180A, HOXD9, PYROXD2, GLIS1, RFTN1, CNTNAP5, ESRP1, FCGR2B, ACKR3, FOXD1, TYROBP, APLP1, HEPH, CYP1B1, TSGA13, SPHK1, PAX3,
UNC13C, JOSD2, CCNYL3, PGM2L1, GPR37, COL13A1, RGS6, FAM43A, TCFL5, SRPX2, NRSN1, COLEC11, ADSS1, PLK3, TMEM179, CCBE1, ABCA2, CILP, FAM181A, PRIMA1, CACNG2, RAP1A, ELOVL7, AOX1, LIX1,
TMPRSS7, DYNC1I1, ADGRE2, RIPOR3, IL22, CLMN, ADAM5, PROM1, ADGB, FSTL4, UBL3, GDA, OMD, GALNT9, HOXD10, SLC47A1, PTPRB, IFIT1, LYPD6, SORL1, LHX6, CACNA2D1, SOX9, CNPY1, TRIM59,
DLX1, FRMD4B, RTN4RL1, ITGAD, ENTPD5, PTGDR, HOPX, ADCY1, PKD2L1, GPR26, NPY, PLA2G4E, ITGA2B, KREMEN1, TMEM268, FSTL5, TPD52, SGMS2, RYR2, FMO4, CD33, SUSD5, NTSR1, SYT1, DPT,
CLVS2, CLDN11, HPGDS, NEUROD6, AGBL1, TSHR, DIXDC1, PTK2B, GASK1A, NEFH, PLCH2, REEP5, MYO5C, FOLH1B, KCNC4, MPZL2, CITED4, BMP15, SLC6A17, ANO1, RGS3, OPRM1, SLFN12L, HS3ST2, SRGN,
KIF6, STARD8, SACK1F, PARP3, CNTN4, TM4SF1, SV2B, LPP, ALDH3B1, PDLIM3, HOXB13, HOXD1, CTSC, CXCL12, MFAP5, ARHGAP25, DIRAS2, RUNX2, TLE6, KCNJ16, SLC16A4, SKAP2, EPAS1, WFIKKN2, RTL9,
SHANK2, OSMR, GPR62, EFCAB6, TALDO1, CCDC13, GRAPL, CCL13, HOXA3, SHISAL2B, HSPA1A, SNX15, LLGL1, FZD5, GRAMD2B, ZDHHC9, PEDS1, LMNTD1, ITIH3, HTRA1, SMURF1, C4A, SHISA3, SULT1A4, WNT5A,
ATP13A4, LAMC3, ATP8B1, HOXD4, SPMIP7, RIPPLY2, PLTP, PLAAT3, SYNDIG1, IGF2BP2, PRDM8, AMPD3, BDH2, S100A3, SLC16A12, TENM3, CYP2J2, ASGR1, NINJ1, EVA1A, PARP14, CNTNAP3, TBR1, NDRG1, HOXA10,
GUCY1B2, SLC5A5, SYCP2, PODXL, ALDH1L1, ABCA8, LMO2, BMP3, DDN, GDNF, PLA2G4A, SLC67A1, WNT3, EZR, RANBP3L, VCAM1, CRHBP, SLCO1C1, BACE2, FILIP1L, SOD3, FCGR2A, ANGPTL4, HACD4, RPGRIP1,
CORO2A, ZIC4, ZBTB7B, TSPO, RASAL1, RIN3, DUSP29, TRIM66, CELF2, NEUROD2, RALGDS, SYNPO, RTN4R, LIN28B, FMOD, HOXA2, FAT2, SCEL, OSR2, TNFRSF19, PTPN14, SLC13A3, OSER1, PRDM16-DT, SNCAIP,
CPNE6, ACSS2, HOXB5, OSTF1, GIPC1, ACSS3, SLC6A20, APOD, NYAP2, MCAM, LRATD1, DMRTA2, TRPC4, MAP3K8, CCN2, IGF2-AS, ACSL1, MPZ, FGD3, HTR3A, CRYAB, PRRX2, CD200R1, LMBR1, CAPN5,
TJP3, NWD2, PCYT2, HBA2, PAK6, MUSK, LMX1A, TYRO3, PRKCI, CKMT1B, SHISA2, ALOX5AP, GRIN2C, SYT5, MOB3B, MLC1, PHKG1, ADAMTS18, CNTNAP4, CARD19, ACE, HOXD11, IRS4, DIO2, IKZF1,
HOXC11, EDNRB, PLA2G3, CFAP52, IRX1, EYA1, FAH, ABLIM2, PRICKLE1, VSIR, FEZF2, ADCY8, ACAA2, P2RY1, MEN1, SSTR2, UBL4B, FOLH1, ANPEP, CSRP1, PLEKHA1, COL2A1, NEUROD1, SP7, CLDN19,
EVI2A, PIGA, FAM163B, PDZPH1P, LRRC32, EMCN, EMX1, EMX2, IGFBP7, PERP, CPNE5, CALB1, TMEM196, ASIP, TMPRSS3, KCNIP2, TACR3, ASPA, CH25H, MPEG1, MVD, APLN, ST18, SLC1A3, FGF7,
CCL11, TRIM63, CHRM3, RINL, AGPAT4, WDFY4, STRN, LBX1, PROB1, LRRK1, B3GALT5, CYP51A1, SYPL2, CPT1A, MOXD1, IGFBPL1, DLX6, EBF1, SERPINF1, SLC25A45, BCAR1, SPO11, PALMD, TNFAIP2, PHLDB2,
SPHKAP, AQP1, ADRA1B, ERBB3, RBKS, LSP1, ZCCHC12, MYOF, SULT1A3, PTGER2, PPP2R2C, TLL2, DCT, HOXC5, CLMP, DDR2, EBF2, KCNJ6, GRHL1, GABRA5, CKMT1A, HSD17B7, CD200R1L, ADRA2A, TFAP2B,
ELAPOR1, CLVS1, SLC6A2, NR4A2, HOXD3, ELOVL1, ENPP4, GLRA3, PTPRN, CDKN2A, BCO2, FGF5, ANGPTL2, GGN, HOXC4, CYTH4, XRCC3, CLRN1, HOXA6, RBMS3, CRTAC1, SCN3B, SIRT2, HMGCS2, HSPA12A,
PAQR8, CRAMP1, LDLRAP1, TUBB3, PIEZO2, IL23A, ENG, SEMA6A, HOTAIR, LMOD1, SLC22A2, DPYD, PDGFRB, RAB33A, PHLDA3, PCP4, EVA1C, LY6G6F, INSYN2A, ATP1B1, C1QTNF9B, CORO2B, MYO1F, TSPAN2, LNX1,
MYH7B, DHCR24, CD53, HMGA2, MTUS1, FXYD5, GJB6, CLDN10, ADAMTSL3, LHX2, UNC5D, LGI3, GPR34, MYO18B, VSNL1, PIK3AP1, SPARCL1, TMEM63A, TMEM37, ISYNA1, SPATA13, DNAH2, FIGNL2, SHOX2, OPTC,
CHST7, CFHR4, SSPOP, HSPB8, GAMT, APOBEC1, PRDM6, DCDC2, ISLR2, TFCP2L1, ST8SIA6, ROBO3, PDK2, FCRL2, PLEKHG3, HHIP, ZCCHC18, MEF2C, PAQR6, MIR219A2, SP9, COL19A1, NCF1C, KCNK13, GRIA2,
ITPKA, CCKAR, HOTAIRM1, SYNDIG1L, CERS2, CMBL, ARHGDIB, FHL3, MPPED1, AOX3P, EHHADH, SLC12A2, ELAVL3, CCN4, FRRS1, MYO10, NKAIN3, CARHSP1, PPP1R17, SMOC2, STMN2, TRAV5, CCNYL1, CHST6, EFNB3,
ADAMTS4, HOXB6, ADO, WNT9A, FGFR3, IGF2, NKX6-2, TRIM13, SFRP4, GCGR, HBB, STAB1, SMIM1, PTPN20, NIPAL4, DIP2A, MYRIP, RFFL, ATP2B3, RXFP1, FOXB1, SV2A, FRMD7, RNF122, ACTN2,
RAB20, SMAD6, MAP3K9, KIAA1217, COL27A1, GCNT4, VWC2L, ARPC1B, MAP6D1, APOBEC3F, PDE5A, SIX3, IL34, CHURC1-FNTB, TUBB2B, DLX6-AS1, BGN, VIM, INPP5D, FNTA, JPH2, SSC5D, HTR1F, KCNN4, ARX,
UGDH, EDAR, B3GNT9, KLHDC7A, ANGPT4, DCHS2, MMP14, ADORA2B, SPEF2, TXLNB, PLP1, PPP1R14A, TMEM88, SLFN11, SLC14A1, TUNAR, PARD6B, HOXA13, SV2C, GPNMB, COL4A1, RREB1, TMEM200C, GGCT, APOBEC3G,
CCP110, FNBP1, ANO5, MAL, STXBP2, PLAU, HMGCS1, PLXNB1, RAB37, GAD2, HOXB8, CXXC1, RHBDL2, ANO2, TPPP, LSR, SLC48A1, MACROD1, TBXAS1, COLEC12, MIR483, SCN11A, MIR138-1, FGL2, ADAP2,
PANTR1, GRM2, MC5R, ADAP1, KIF19, MX2, IGFBP2, NPAS1, NPY1R, KCNH1, B3GNT6, PEX5L, PTPRC, EPHB1, C1QA, FNTB, CTNNA3, SATB2, GSTO1, IPPK, ITGB3, ERICH2, AIFM3, TMEM204, FLT3,
MYO16, LAMA1, ZFHX4, ARHGEF19, ARHGAP30, RAB3IL1, NCF1B, TRPM6, RGS4, LYPD6B, PDLIM2, HS3ST4, FAT4, MIR338, ENDOD1, SLC35D3, TMEM117, SIGLEC6, ADH1A, GJB1, CHL1, PIM3, LMNA, RASL11A, CX3CR1,
DRAXIN, SLC16A11, F13A1, SLC25A34, VAMP5, FMO1, RAB11B-AS1, NXPH3, PLPP2, FAM107A, DRGX, MICAL2, RASGRP1, SLC4A2, PF4, CCDC177, SEC16B, EDN3, GJC2, DAPP1, LGR5, RRAS2, SNAI2, GPR88, NPSR1,
PLD4, TMEM98, NOD2, TLE2, HOXA4, GLCE, GDF10, OTUD7B, ADCYAP1, BSG, GSG1L, NELL1, GRAP, SPOCK1, EXOC3L4, PIK3CG, VSTM2L, GPR149, PLA2G5, MAPK3, HOXC10, NPTX2, TBX15, AMOT, PLCG2,
GPR12, KIAA0319, MX1, STAC2, PMEL, NPBWR1, EBF3, ADGRE1, ALDH1A1, RGL3, ANXA4, EPB41L4A, PACS2, CCL8, CPNE4, ADCY7, WNT4, CARD6, ALOX5, C1QTNF3, INSRR, HOXC12, DNAH10, ENC1, ALX1,
SCUBE3, SH3TC1, FRK, CNTNAP3C, APOBEC3D, CPM, BNC2, BTBD16, CSDC2, ITGA1, FHDC1, NPR3, RHPN2, EMX2OS, ADH1B, MAP7, TMTC1, TMPRSS5, ANKRD45, GPR176, TGM2, KBTBD13, SOX1-OT, OMP, LZTS1,
GPRC5C, TBX2, CARNS1, GRM1, MYRF, THY1, SLC35G2, TRIP10, TPRN, AFAP1L1, GALNT6, SYCP2L, CDH8, SLC6A7, GSS, CCN3, PLCD3, PLEKHH1, GAS7, HELT, ARHGEF5, CD1D
